Organism: Homo sapiens
Source: Enrichr library LINCS L1000 Chem Pert Consensus Sigs
Set type: genes differentially expressed after treatment with a drug or compound
Resource: https://maayanlab.cloud/sigcom-lincs/#/Download

Up-regulated or higher (250):
ABLIM1 ACTN4 ADAM9 ADD3 ADM ADORA2B ALCAM AMIGO2 ANKRD1 ANXA1 ANXA3 APBB2 APOBEC3B AREG ARHGAP29 ARHGDIB ARHGEF40 ARSJ ASPH ASPM ATP8B1 AUTS2 AXL BMP2 BST2
BUB1 C2CD2 CARD10 CASP2 CAV1 CAVIN1 CAVIN2 CCN1 CCN2 CD55 CD9 CDC20 CDC42EP3 CDKN1A CDKN1B CEACAM5 CEACAM6 CENPE CENPF CEP55 CFTR CIAO3 CIT CLCA2 CNN3
COL17A1 COL4A6 CRIM1 CSRP2 CTSZ CXCL1 CXCL14 CXCL8 CYP27B1 DDX21 DENND3 DKK1 DLC1 DLST DNAJB1 DNAJC6 DNMBP DNTTIP2 DPY19L1 DSC3 DSG3 DST ECT2 EHD2 EIF5B
ELK3 EMP1 ENAH EPHA2 EREG EZR F2R F2RL1 F3 FAM171A1 FBN2 FERMT1 FHL1 FNDC3B FOSL1 FSCN1 FSTL1 GALNT6 GLIPR1 GLS GPRC5A GPSM2 GRAMD2B GSTP1 GTSE1
HAUS2 HBEGF HNRNPH1 HSPA1A HSPA6 HSPH1 ICAM2 ID1 ID3 IGFBP6 IKBKE IL18 ITGA3 ITGA6 ITGB4 JAG1 JMJD6 JUNB KIF11 KIF14 KIF20A KIF23 KLF5 KLHL2 KRT14
KRT15 KRT17 KRT7 KRT81 LAMA3 LAMC2 LDHB LIMCH1 LIMS1 LMO3 LRP8 LUC7L3 MACF1 MALL MAPKAPK5 MCL1 MERTK MET MGLL MICB MKI67 MKNK2 MLXIP MMD MMP7
MSN MX1 MYB MYBL1 MYH9 MYO6 NARF NAV2 NDC80 NEDD9 NEK2 NFIB NKTR NLRP2 NMU NOTCH1 NT5DC2 OGFRL1 OSBPL10 P3H2 PAM PARP2 PDE4B PDZD8 PELI1
PFKFB3 PGAM1 PHF20 PHLPP1 PLAC8 PLAU PLAUR PLCB4 PLS3 PMEPA1 PPP1R13L PRKAR2B PRKCA PRKD2 PTPRE PXMP2 RAPGEF2 RELB RFX5 RGS20 RHOBTB2 RLF RRP12 S100A2 SACS
SAMD4A SDC1 SEC14L1 SEMA3A SFN SFRP1 SH3TC1 SHB SIK1 SLC12A2 SLC38A1 SMAD3 SMAD7 SMAGP SMTN SMURF2 SNX11 SORBS2 SPAG1 SPOCK1 SPP1 SPRR1B SPTBN1 SRGN STXBP1
SYNM TACC1 TACSTD2 TGFA TGFB2 TGFBR2 THBS1 THBS4 TLR4 TMBIM1 TNPO2 TPM4 TRIM2 TUFT1 UBA6 UBAP2 VCL VPREB3 VPS37B VTCN1 WDR45B ZBTB18 ZDHHC6 ZMYND8 ZNF423

Down-regulated or lower (248):
ABCA8 ABCB6 ABT1 ACAA2 ACP5 ADAM28 ADAMTS5 ADH1A AEBP1 AGT AKR1C2 AKR1C3 AKR7A2 AKR7A3 ALDOA ALG8 AMDHD2 ANG ANXA2 ANXA5 ANXA6 AP1S2 APCS APOA1 APOD
APOM AQP9 ASCL1 ATP2A3 ATP5F1C ATP5MC2 ATRAID B4GAT1 BAAT BEX1 BEX3 BEX4 BHMT2 BID BNC2 C2 CALHM2 CAST CCL5 CCL8 CCNB1 CCNE2 CD36 CD99 CFB
CFD CFH CFHR2 CHEK2 CHL1 CHN2 CLNS1A CLU COG2 COL1A2 COL3A1 COL6A3 COPS2 CP CPA3 CPE CPS1 CPVL CST3 CST7 CTSK CTSO CXCL10 CXCL9 CYB5A
CYB5R1 CYBA CYP2E1 CYP3A4 CYP4B1 DACT1 DCN ECM2 EIF4EBP2 ELOVL4 ENPEP ENPP1 ENPP2 ERMP1 ESD ESRP1 FAM50B FBXL12 FGA FGF13 FGG FGL2 FIS1 FKBP1B FTH1
FXYD1 GAMT GAS2 GATM GCH1 GJB1 GLUL GNPDA1 GPNMB GREB1 GSTA1 GTPBP8 GUCY1A1 GYG1 GZMA GZMB GZMH HEXA HLA-DQA1 HNMT HP HPGD HSD11B1 IDH1 IL32
INSM1 ITM2A ITM2C KAT8 KCND3 KCNE4 KRT19 LGALS3 LGALS3BP LUM MAP7 MARCKSL1 MAT1A MCM2 MCM6 MLPH MRPL11 MRPL23 MRPS30 MRS2 MSMB MSRB2 MYCL MYO1F NAXD
NDN NDUFA7 NEFH NFATC3 NKG7 NRCAM NXT2 OBSL1 OLFML3 OPN3 OXA1L PAAF1 PAN2 PCOLCE PDGFRL PDLIM3 PDZK1 PDZRN3 PFN2 PIPOX PLA1A POLB POLR2I PON3 PPP1R3C
PRDX4 PRDX6 PRF1 PSMB10 PSMB2 PSMB9 PTGDS PTGER4 QPRT RADX RARRES1 RARRES2 RHOBTB3 RNF130 RPA3 RPL26L1 RPS25 S100A4 SCUBE2 SEPHS2 SERPINA3 SERPINB4 SERPINF1 SERPINI1 SIDT2
SIGIRR SIKE1 SKAP1 SLC16A6 SLC24A3 SLC27A2 SLC2A10 SLC39A14 SLC67A1 SMARCD3 SNX10 SORD SORT1 SPG21 SPOCK2 SPON1 SPR SRPX SST STAT1 SUPV3L1 SYNGR3 TAF10 TDO2 THAP11
TMEM176A TMEM176B TMEM258 TOM1L1 TPSB2 TRAPPC2L TSPAN8 TTC39A TXNL1 TXNL4A TYR UBFD1 UGT2B15 UGT2B28 UGT2B4 UXT VCAM1 VPS26A WASL WFDC1 YME1L1 ZG16 ZNHIT1

Set: VU-0365118-1
